Set: Ixazomib citrate_RPMI-7951
Species: Homo sapiens
Database: Harmonizome dataset Tahoe Therapeutics Tahoe 100M Perturbation Atlas
Description: Ixazomib citrate perturbation in RPMI-7951 cell line (Tahoe Therapeutics)
Set type: drug perturbation
Association: gene-drug perturbation associations by differential expression of gene following drug perturbation
Measurement: gene expression by RNA-seq

Increased expression (100):
HSP90AA1, HSP90AB1, FTL, MYH9, HNRNPA2B1, SPTBN1, MSN, MT2A, HSPA8, UBC, PSMD14, HSPD1, BNIP3, GAPDH, MKI67, CENPF, PPP1R15A, NPM1, RAD23B, PSMA7, RPS6, BHLHE40, HIF1A, HNRNPU, TAPBP,
PTGES3, TOP2A, HNRNPDL, UBA6, KTN1, DYNC1H1, RPS3, CNBP, CTNNB1, UBR5, TPM3, VCP, YWHAQ, ARRDC3, ANLN, EEF1G, SERINC1, YBX1, RPL14, APP, TPX2, XPO1, TMA7, TOP2B, SMAD3,
CKAP2, CTSB, SUPT6H, HSPH1, PSMD11, TMED9, UBXN4, SRRM1, MAP4K4, UBQLN1, RPS12, LUC7L3, ARPP19, AKAP12, EEF1A1, BUB1B, SET, SNAPC1, TNIP1, PDAP1, H1-4, PSMD2, NSFL1C, HSPB1, PSMD1,
NLRP1, PSMC6, ANGPTL4, RPS19, HADHA, PSMB2, TMF1, ZFR, SFTPA2, HSPE1, HSPA1A, ADAM17, NONO, HNRNPR, WBP11, PPME1, RPL18, SRRM2, PTPN1, RPL12, INPP4B, FYTTD1, ABHD3, NCKAP1, ZC3H3

Decreased expression (100):
VIM, FN1, COL1A2, PSD3, TIMP3, SPARC, COL1A1, FRMD4A, NRP1, PKM, TMSB10, ZBTB20, CDH13, ZEB1, COL6A1, HLA-B, PTPRG, AGAP1, NDRG1, NAV1, NPAS2, EXT1, TPM4, EGR1, TENT5A,
SP100, COL6A2, ITPR1, PDE4D, UBE2E2, HM13, SEC31A, TMEM178B, RRBP1, ERO1A, TPM1, LRRFIP1, POTEF, GOLGA4, SERPINE2, MBD5, CLIC4, SLIT2, PARP14, TMEM158, INHBA, RAB2A, RABGEF1, CALU, MAP4,
MARCKS, SEC24D, ACTG1, ATXN1, GFPT1, IER3, ANKRD11, HERC4, ARIH1, IQCJ-SCHIP1, IQGAP1, GBE1, S100A6, TNS3, TGFBI, PALM2AKAP2, RAB7A, TFPI2, ZC3HAV1, GNB1, GNAS, GRB10, P4HB, RPLP1, DLG1,
TCF12, IARS1, MKLN1, GLIS3, CHD9, HMGA2, ITCH, PDIA3, FNDC3B, ABL2, DIP2C, APCDD1L, PHLDA1, LOX, SPDYA, IFIH1, COL5A1, BMPR2, GARS1, RALY, ITGA11, ZSWIM6, IFI16, FBN1, COL5A2
